AB-09-PR28_1uM
Homo sapiens, Harmonizome dataset NIBR DRUG-seq U2OS MoA Box Gene Expression Profiles

Dose=1uM, Tacrine, Acetylcholinesterase Inhibitors;Butyrylcholinesterase Inhibitors targeting ACHE, BCHE, CHRNE (Novartis, 1935)

Link: https://pubchem.ncbi.nlm.nih.gov/compound/1935
Set type: drug perturbation
Association: gene-drug perturbation associations by differential expression of gene following drug perturbation
Measurement: gene expression by RNA-seq

Increased expression (10):
RPS14 BLVRB RPLP2 FAU RPS11 LGALS1 RPL35 PSMB3 YWHAB NDUFS5

Decreased expression (4):
WDR1, PCBP1, NUP188, DDB1
